Organism: Homo sapiens
Source: Enrichr library Sciplex Drug Perturbation Signatures 2025
Set type: genes differentially expressed after treatment with a drug or compound
Resource: https://jaspar.elixir.no/

Up-regulated or higher (499):
FLNA, RSPO3, TMEM120B, PCMT1, SOD1, RBL1, CAMSAP1, ATL3, DNPEP, ITGB1, TUFM, GCLC, TFRC, JAK1, DDX56, NUP153, BAMBI, GAPDH, CNOT10, SPATS2L, GCNT2, RYBP, PHLPP1, ECT2, PDE4B,
CSPP1, MBNL2, AHSA1, RPGRIP1L, PHLPP2, KIF3C, TPM3, SUMF2, TBC1D14, ECD, TBK1, GLS2, S100A10, NIPSNAP2, AHNAK2, ANKRD40, BCL2L1, GON4L, SLC25A15, BAZ1A, ARGLU1, LRBA, METTL15, NAMPT, MUSK,
RTN4, KPNB1, RAD23B, GTF2H3, RNF4, TUBB4B, RNF214, SNX5, DFFA, ZNF367, TXNRD1, LMBR1, LAMP2, RAP1GAP, EPS15, CANX, RPS3, COX8A, ALKBH5, MYO10, KRT81, CSDE1, JARID2, PUF60, CENPK,
INO80D, SLX4IP, SNX6, PSMD1, HIBCH, RICTOR, NQO2, SURF4, MRPS9, TIMCC, ANAPC16, LACTB2, LDLR, PKN2, MAGI3, RPL37, TNPO1, VCP, EFHC1, TMEM131, XRCC2, AREG, IGF2BP3, RPL27, BFAR,
NCAPD2, CENPM, UROS, UBR4, LARS1, FAM168A, FAM193A, ASXL2, ATG9A, RDH11, WWOX, RPS18, RPS5, UBL4A, TUG1, ANXA2, NUDT5, PKM, SNX27, FGFR1, RNF103-CHMP3, ZNF346, CENPP, RANBP2, DDX6,
MYL6, TIMM50, SRSF4, CLTC, UBAC2, ST8SIA4, CDV3, LRP10, DHCR7, JADE2, KHDC4, BICD1, CERS6, TAGLN2, TUBB, HSPA9, PIK3C2A, VIM, FBXO17, PTK2, TSPAN14, CTDSPL, HCFC1, SLC35F6, WDR62,
BMPR2, KNL1, VPS25, NOLC1, SCD, GTF3C1, ARID4B, EIF1, SMIM44, RARB, UBC, PSMA1, ZFR, WWC1, AKR1B10, NIN, HNRNPH3, MLLT6, RAB11FIP1, USP22, WDFY3, CPSF6, DOCK10, DST, FTL,
NCOA2, ADGRE5, MTMR2, PLEKHA5, BTBD2, DPY19L1, AGTPBP1, RGS17, KIF18A, DHX37, AKR1C3, UBASH3B, DPP8, GAN, RPLP0, FKBP1A, ALDH3A2, RPLP2, EIF3I, RPLP1, PANK3, SCRN3, PHGDH, PSME4, ERLIN1,
TOB1, ZNF106, PITPNM1, NPRL3, LPP, CAV2, LRIG1, S100A6, ABCC2, RAB10, HSP90AA1, PHB2, UGDH, SET, SMOX, VKORC1L1, YARS1, TMCC1, BAZ2B, EZR, TAC4, ASAP1, VPS41, COASY, C2CD3,
SON, CYP24A1, ACTN1, BLTP2, COMT, EIF4B, SCARB1, VPS72, NUMA1, MAPRE1, SLC35E3, ERC1, SLC7A5, XRCC6, ABHD12, NCOA3, SMC4, RTN3, SETX, WAC, LDHA, LRP12, ROCK2, DTD1, HACD3,
YWHAB, STIL, CCDC88A, MAP4K4, ATXN2, ANXA1, CAVIN1, KSR1, MAP2K3, MAP2K5, BRWD3, POLR3A, CXXC1, BCAR3, EPHX1, UTP20, UBE2H, RPS8, LAMA5, SUZ12, KLHDC10, UBE2O, SEMA3C, MZT2B, VDAC2,
RSRC2, NUFIP2, GGA2, TRAM1, ECPAS, MPZL1, INTS1, KRT18, TRIP12, KTN1, PLEKHM2, TAF15, SQSTM1, PROCR, NCOA7, PRP4K, TFAP2A, ABTB3, LIPH, HECTD4, SLC38A10, IKBKB, RPL27A, WDR11, ENO1,
KRT8, PA2G4, KLHL5, PON2, CARS1, NOP58, NAA50, SAP30BP, RRP36, TMED8, MAP1B, TPT1, TADA3, FBXL20, ALDH3A1, PEAK1, SLC3A2, TSPO, MYH10, RALY, DNAJA1, SRP72, KIZ, CEP290, PRDX5,
RPS17, MYH9, CGGBP1, MAVS, RPS23, RREB1, POLR2L, NOTCH3, VDAC1, SLC7A11, WASHC4, HSPE1, AKR1C1, NR6A1, AKR1B1, NCKAP1, CACNA2D1, HSPG2, DNAJC5, ACTN4, VGLL4, MRRF, BRCA1, GPX2, PDIA6,
OSGIN2, GALNT1, SUPT5H, NR2F6, RNASE3, RPS4X, RSF1, HUWE1, CLU, MLEC, FLNB, SRGAP2, NAA25, MAP7, ATP1B1, P4HA1, SPTBN1, DLGAP3, SUPT20H, TNFRSF10A, KRT19, IL6ST, UBE3A, ATOX1, IFT81,
ITM2B, S100A4, VPS53, PDHB, ST3GAL2, PRKDC, HSP90AB1, PIGF, PARD6B, MCM10, RNF38, HERC2, IER3, CDC37, ANKRD52, DNAJC2, TMED10, CALM1, RHOT1, CCNJL, ZNF207, ZC3H4, ZNF148, PLS1, VKORC1,
ALDH1A1, ACACA, PMS1, ATAD5, CELF1, CENPF, ATXN2L, ELF3, CHMP2A, RPL31, ARL6IP1, PRIM2, DIAPH1, MARCHF7, ESRRA, LIN52, TACC3, ZNF292, LOC112694756, FAM168B, TLK1, NDUFS4, WNK2, MICU1, SHLD2,
PCSK7, PHC2, RPL15, RPN2, ETS2, MPG, CYTH3, PSMD2, FTH1, NDUFS1, SMC3, CHD9, RBMS2, RPL32, PFN1, NFX1, RPS12, PTBP3, CTTN, TFCP2, NSUN2, PCDHB16, CTSL, ZNF277, MLLT3,
HNRNPF, CELSR1, RPL23A, NRCAM, RPL13A, VTA1, ZBTB44, CMIP, RBM6, BUB1, ANKLE2, NUP62, SETD5, RPL4, KIAA0319, NAXE, PAQR5, DGKG, KPNA3, CLUH, SNF8, PHF20L1, PNRC1, TLN1, CTSB,
ZBTB35, HSPD1, MEGF8, PDLIM5, SIPA1L3, ANKRD11, GLO1, HSPA8, ATF7IP2, RPS27A, ZC3H3, CENPB, GRTP1, PTMS, NFATC3, COMMD10, WDR72, RPS27L, RPL12, FARS2, SLC16A4, MLLT10, LRIF1, ANAPC10

Down-regulated or lower (500):
ATP2B1, PAFAH1B1, PCED1B, LPCAT3, DOCK3, ZFAND3, AUTS2, ANKMY1, SNRNP200, DOCK5, USP36, KIFC3, TCEA1, DCDC2, SHANK2, UBE2E2, PTPN14, HM13, SUGP2, TFPI, ANXA4, NARS2, SHLD1, ARID1B, PBX1,
SPATS2, ILF2, RHPN2, PCNX2, MTHFD1L, PECR, NR2C2, KIF3B, IGFBP4, AATF, RARRES1, CHCHD2, GPATCH8, CACNA1D, ROBO1, TNFRSF10B, TANC2, DENND6A, SLC23A1, S100A11, FNBP1, R3HDM2, ATRX, VMP1, SND1,
NFIA, TPCN1, ZFP64, SEC14L4, FGA, ST6GAL2, NR4A2, TCF7L2, CFLAR, SLC6A6, PTGR1, GABRB3, TPI1, GSR, SUCLG2, NRG1, THSD4, GYS1, ZBTB20, SRPK1, CATSPERB, FAM107B, PACS1, MBTPS2, GPCPD1,
KIF13A, PIGL, ATAD2B, CAMK2D, CBFB, ZMIZ1, LRMDA, NSD2, MYADM, SH3KBP1, HBP1, TM4SF20, ELMO1, DDX5, RUFY2, EPS8, ARHGAP12, GFPT1, AXL, UIMC1, CLMN, DCAF10, NUDCD3, SPPL2A, EXT1,
OPHN1, PAPOLA, ATE1, UBXN2A, KDM6A, EXOC6B, TLN2, C2CD5, TMED3, RHBDF2, CNTN1, ETF1, CDKL5, MLXIP, AFF4, GJD3, RPS19, ZNF609, CSGALNACT1, NUMB, EFNA5, WDR26, CUX1, ANKRD44, FBXO11,
ARHGEF28, TAOK3, LHFPL2, MLPH, RPS6KA3, NPLOC4, STK24, TMSB4X, TUBGCP5, GMDS, SMG6, GNPDA1, REPS1, PDE8A, ADAM10, MED15, GNG12, PLCB4, DNAAF9, TOP2A, ILF3, SLC25A21, ARHGAP21, NAP1L1, THADA,
ZMYM4, DPY19L3, HDAC8, SHARPIN, KLHL22, CTBP2, PLD3, TSC2, SPRED2, ABCC3, TASP1, PTPRM, WDR44, CCNYL1, CEP170, PTPRG, KDM5B, SSH2, AGO3, CEP112, AK1, CNTNAP3B, LSM14A, RIMKLB, RPS27,
RAB21, PARD3, MARK3, RABGAP1L, SRPK2, ITCH, SLC30A9, RALGAPA2, GOLPH3L, OGA, LPGAT1, MYO19, MFSD6, PPP4R3A, UBAP2, CDC73, DNAJC16, EHBP1, CYRIB, STAT3, ELL2, CSTPP1, PPFIA1, RPL7L1, FOSL1,
RHOQ, TXNDC11, SLC35F3, MAP4K3, DCAF5, PRKCI, TTC19, MPRIP, ZNF827, ALG8, EVA1C, NEDD4, CAPN7, LARP4B, HNRNPD, ARID1A, STRN, POM121, MAST4, IMMP2L, SIDT1, USP53, CDC27, CDR2, CRK,
DUSP16, RNF115, EXOG, IL15, NIPBL, KIAA0232, ZC3H18, SPIDR, R3HDM1, NDUFAF6, KANSL1, STAU2, PDE10A, PMEPA1, ARHGAP26, RIN2, ZNF704, FLVCR1, SPOP, MUC5AC, GPRC5A, LRP6, MKLN1, TCF25, AMIGO2,
NBEAL1, SLC4A7, WDR45B, UNC13B, AVL9, PTPN3, PDE4D, DTNB, PAPSS2, ZCCHC7, ANKH, RPS11, DNAJC10, LAMB1, TNFAIP8, DCAF7, THSD7A, EIF2AK1, IRS1, ABL2, OTUD5, MYO1E, NBEA, SLC20A1, HMGCS1,
ENAH, CHPT1, COMMD1, CDS2, GRAMD1A, RBM39, CLNS1A, DAPK1, RBM33, NOSTRIN, AQR, TPD52, DNMBP, CHD8, MGST1, MON2, CNTLN, POGZ, HIPK2, CTNNA1, LUC7L, ABCC4, GTF2IRD1, ZMPSTE24, RBFOX3,
CEACAM6, PAK4, FAM222B, BAZ1B, CDKAL1, VPS54, DHX32, CD55, ZNF638, GOLGA4, DYNC1H1, PLAUR, PRKAA1, AHNAK, FGD6, TMEM184B, CNOT4, CAPZA2, PRKD2, INPP5B, KLF5, LRP5, RAB1A, SERINC5, QTMAN,
PUS7, PALLD, NFATC2IP, CAPZA1, GCC2, RACK1, RPS25, ACYP2, YAF2, GGNBP2, APBB2, CYB5B, PLEKHH2, SETBP1, BAIAP2L1, MCU, MAML3, BORCS5, WWTR1, TXN2, AGPAT5, JMJD1C, LIN9, LGALS3BP, PDE3A,
MACROD2, YWHAQ, CP, MED13L, ARF4, KLHDC2, AKT3, SKIL, EML4, XBP1, TJP1, CSRP1, AGAP1, AKAP9, ARHGAP5, P3H2, PLEKHG2, ETV6, UBE2Z, CPNE4, PTPRF, RPL3, MAN1A2, FBH1, PRKCSH,
VTI1A, ZNF16, MCM9, LGALS12, MGLL, FOXO3, PPP1R9A, AMBRA1, JPT1, TNRC6B, PABPC1, ABHD3, EPRS1, ANTXR1, SRGAP1, ASPH, EP300, SBF2, CDC123, EIF4G3, RNF216, MSI2, NCOR2, SCMH1, NLN,
YIPF6, HIP1, SLC12A2, FCGBP, CHD1L, ATP2A2, HSDL2, TP53, AP2A1, KRT7, TOP1, COL4A5, SPG11, NRP1, CCNY, COL4A4, AKAP13, CHD7, ARHGEF3, NAGLU, PARD3B, PUM2, ARHGAP18, CEP95, DIS3L,
FOXP1, TRPM7, EHMT1, SAMD4B, SLC22A3, FANCC, SCFD1, NEK9, STX8, SIRT1, DNM1, SCN9A, CTNNB1, SHTN1, ATXN10, FNDC3A, PM20D1, CFDP1, SMAD2, VPS13A, UBE2D2, POTEF, BZW2, GOLGB1, SP3,
UCK2, VPS13B, TRAPPC9, FBXL7, SSR1, MEF2A, PREPL, ADCY6, BBX, RORA, ZFHX3, ARL15, PRKCA, MRTFA, NT5C2, BTBD7, STIM2, NBAS, ZSWIM6, DHRS3, PSD3, OSBPL10, VPS35L, SLC22A23, TBCK,
ASCC2, GRID1, PTPRS, LIMCH1, TBL1X, KMT5B, PAPPA, MTUS1, TTC28, ARHGAP32, GRB14, STK39, LRRFIP2, FN1, GPHN, RAPGEF1, ARIH1, NFAT5, CAPZB, BPTF, UBE3C, UGGT2, KYNU, MYO1D, PDIA3

Gene list: A549 NINTEDANIB 10NM 24H
